Organism: Homo sapiens
Source: Harmonizome dataset CMAP Signatures of Differentially Expressed Genes for Small Molecules
Set type: small molecule perturbation
Association: gene-small molecule associations by differential expression of gene following small molecule perturbation
Measurement: gene expression by microarray

Increased expression (100):
- ABHD3 (abhydrolase domain containing 3, phospholipase)
- ACAA2 (acetyl-CoA acyltransferase 2)
- ADGRA2 (adhesion G protein-coupled receptor A2)
- ADM2 (adrenomedullin 2)
- AGFG1 (ArfGAP with FG repeats 1)
- AMBRA1 (autophagy and beclin 1 regulator 1)
- ARL4C (ARF like GTPase 4C)
- ATG13 (autophagy related 13)
- ATP11A (ATPase phospholipid transporting 11A)
- BCL3 (BCL3 transcription coactivator)
- BCL7A (BAF chromatin remodeling complex subunit BCL7A)
- C2CD2L (C2CD2 like)
- CALU (calumenin)
- CARTPT (CART prepropeptide)
- CCL20 (C-C motif chemokine ligand 20)
- CCR1 (C-C motif chemokine receptor 1)
- CCZ1 (CCZ1 vacuolar protein trafficking and biogenesis associated)
- CDC42BPA (CDC42 binding protein kinase alpha)
- CELA3A (chymotrypsin like elastase 3A)
- CHRNB2 (cholinergic receptor nicotinic beta 2 subunit)
- CLDN6 (claudin 6)
- CLEC7A (C-type lectin domain containing 7A)
- CREB3 (cAMP responsive element binding protein 3)
- CTSD (cathepsin D)
- CYLD (CYLD lysine 63 deubiquitinase)
- DDX31 (DEAD-box helicase 31)
- DERL2 (derlin 2)
- DNAJB9 (DnaJ heat shock protein family (Hsp40) member B9)
- EMP2 (epithelial membrane protein 2)
- ENO2 (enolase 2)
- ENTREP1 (endosomal transmembrane epsin interactor 1)
- EPS8L1 (EPS8 signaling adaptor L1)
- ERCC4 (ERCC excision repair 4, endonuclease catalytic subunit)
- EVA1B (eva-1 homolog B)
- EVL (Enah/Vasp-like)
- GNB1L (G protein subunit beta 1 like)
- GNB3 (G protein subunit beta 3)
- GNL3L (G protein nucleolar 3 like)
- GOLGA1 (golgin A1)
- GPR107 (G protein-coupled receptor 107)
- GRIP2 (glutamate receptor interacting protein 2)
- HCAR3 (hydroxycarboxylic acid receptor 3)
- HDAC5 (histone deacetylase 5)
- HECTD3 (HECT domain E3 ubiquitin protein ligase 3)
- HPS1 (HPS1 biogenesis of lysosomal organelles complex 3 subunit 1)
- HYI (hydroxypyruvate isomerase (putative))
- IFI16 (interferon gamma inducible protein 16)
- IL27RA (interleukin 27 receptor subunit alpha)
- ING4 (inhibitor of growth family member 4)
- JUNB (JunB proto-oncogene, AP-1 transcription factor subunit)
- KCTD13 (potassium channel tetramerization domain containing 13)
- KDM5C (lysine demethylase 5C)
- KLF6 (KLF transcription factor 6)
- KYNU (kynureninase)
- LILRB4 (leukocyte immunoglobulin like receptor B4)
- LMO4 (LIM domain only 4)
- LOC729164
- LUZP1 (leucine zipper protein 1)
- LY6E (lymphocyte antigen 6 family member E)
- MYT1 (myelin transcription factor 1)
- NCKIPSD (NCK interacting protein with SH3 domain)
- NTRK3 (neurotrophic receptor tyrosine kinase 3)
- P2RX6 (purinergic receptor P2X 6)
- PAFAH1B2 (platelet activating factor acetylhydrolase 1b catalytic subunit 2)
- PCDH17 (protocadherin 17)
- PDE4DIP (phosphodiesterase 4D interacting protein)
- PDLIM7 (PDZ and LIM domain 7)
- PELI1 (pellino E3 ubiquitin protein ligase 1)
- PHLDB1 (pleckstrin homology like domain family B member 1)
- PIGR (polymeric immunoglobulin receptor)
- PLCG1 (phospholipase C gamma 1)
- POU2F2 (POU class 2 homeobox 2)
- PRDM11 (PR/SET domain 11)
- PRRC1 (proline rich coiled-coil 1)
- RECQL4 (RecQ like helicase 4)
- RNF121 (ring finger protein 121)
- RPL13P5 (ribosomal protein L13 pseudogene 5)
- RPS14P3 (ribosomal protein S14 pseudogene 3)
- RRBP1 (ribosome binding protein 1)
- RTF1 (RTF1 homolog, Paf1/RNA polymerase II complex component)
- SLC22A5 (solute carrier family 22 member 5)
- SLC27A5 (solute carrier family 27 member 5)
- SLC6A8 (solute carrier family 6 member 8)
- SPRING1 (SREBF pathway regulator in golgi 1)
- SULT2B1 (sulfotransferase family 2B member 1)
- SZRD1 (SUZ RNA binding domain containing 1)
- TCF7L2 (transcription factor 7 like 2)
- TCL1A (TCL1 family AKT coactivator A)
- TFAP4 (transcription factor AP-4)
- TIMM17A (translocase of inner mitochondrial membrane 17A)
- TMEM156 (transmembrane protein 156)
- TMEM39B (transmembrane protein 39B)
- TNFSF9 (TNF superfamily member 9)
- TPST1 (tyrosylprotein sulfotransferase 1)
- TRAF3IP2 (TRAF3 interacting protein 2)
- TRAPPC14 (trafficking protein particle complex subunit 14)
- WDR48 (WD repeat domain 48)
- YJU2 (YJU2 splicing factor homolog)
- ZIM2 (zinc finger imprinted 2)
- ZNF408 (zinc finger protein 408)

Decreased expression (99):
- ABCD3 (ATP binding cassette subfamily D member 3)
- AGPS (alkylglycerone phosphate synthase)
- ASAP1-IT1 (ASAP1 intronic transcript 1)
- ASCC3 (activating signal cointegrator 1 complex subunit 3)
- ATF1 (activating transcription factor 1)
- ATXN2 (ataxin 2)
- BEX1 (brain expressed X-linked 1)
- C11orf68 (chromosome 11 open reading frame 68)
- C8orf33 (chromosome 8 open reading frame 33)
- CARD9 (caspase recruitment domain family member 9)
- CCDC47 (coiled-coil domain containing 47)
- CCL2 (C-C motif chemokine ligand 2)
- CD302 (CD302 molecule)
- CDKN1A (cyclin dependent kinase inhibitor 1A)
- CLDN15 (claudin 15)
- CNP (2',3'-cyclic nucleotide 3' phosphodiesterase)
- CPOX (coproporphyrinogen oxidase)
- CRTAP (cartilage associated protein)
- DHRS1 (dehydrogenase/reductase 1)
- DIXDC1 (DIX domain containing 1)
- DLD (dihydrolipoamide dehydrogenase)
- DLEU2 (deleted in lymphocytic leukemia 2)
- DMTF1 (cyclin D binding myb like transcription factor 1)
- DMXL1 (Dmx like 1)
- DPYD (dihydropyrimidine dehydrogenase)
- ERBIN (erbb2 interacting protein)
- ERMP1 (endoplasmic reticulum metallopeptidase 1)
- FAM222B (family with sequence similarity 222 member B)
- FBXO5 (F-box protein 5)
- FMR1 (fragile X messenger ribonucleoprotein 1)
- GCLM (glutamate-cysteine ligase modifier subunit)
- GMCL1 (germ cell-less 1, spermatogenesis associated)
- GPN3 (GPN-loop GTPase 3)
- GUSBP3 (GUSB pseudogene 3)
- HDAC4 (histone deacetylase 4)
- HEATR3 (HEAT repeat containing 3)
- HIVEP1 (HIVEP zinc finger 1)
- ITGAV (integrin subunit alpha V)
- LSP1 (lymphocyte specific protein 1)
- MAD2L1 (mitotic arrest deficient 2 like 1)
- MAFB (MAF bZIP transcription factor B)
- MAGOHB (mago homolog B, exon junction complex subunit)
- MCM9 (minichromosome maintenance 9 homologous recombination repair factor)
- MED4 (mediator complex subunit 4)
- MINDY1 (MINDY lysine 48 deubiquitinase 1)
- MIS18BP1 (MIS18 binding protein 1)
- MMACHC (metabolism of cobalamin associated C)
- MORC3 (MORC family CW-type zinc finger 3)
- MRPS15 (mitochondrial ribosomal protein S15)
- MSL1 (MSL complex subunit 1)
- MUTYH (mutY DNA glycosylase)
- NAA16 (N-alpha-acetyltransferase 16, NatA auxiliary subunit)
- NCAPH (non-SMC condensin I complex subunit H)
- NEDD8 (NEDD8 ubiquitin like modifier)
- NEK4 (NIMA related kinase 4)
- NIP7 (nucleolar pre-rRNA processing protein NIP7)
- ORC1 (origin recognition complex subunit 1)
- PCOLCE2 (procollagen C-endopeptidase enhancer 2)
- PDCD5 (programmed cell death 5)
- PGS1 (phosphatidylglycerophosphate synthase 1)
- PIK3C2B (phosphatidylinositol-4-phosphate 3-kinase catalytic subunit type 2 beta)
- PISD (phosphatidylserine decarboxylase)
- PLCB3 (phospholipase C beta 3)
- PRKCD (protein kinase C delta)
- PTGES2 (prostaglandin E synthase 2)
- PWP2 (PWP2 small subunit processome component)
- RAB4B (RAB4B, member RAS oncogene family)
- RAD51AP1 (RAD51 associated protein 1)
- RBM28 (RNA binding motif protein 28)
- RDH14 (retinol dehydrogenase 14)
- RPL23AP32 (ribosomal protein L23a pseudogene 32)
- RPL39L (ribosomal protein L39 like)
- RRP1 (ribosomal RNA processing 1)
- RSBN1 (round spermatid basic protein 1)
- SLCO4A1 (solute carrier organic anion transporter family member 4A1)
- SLIRP (SRA stem-loop interacting RNA binding protein)
- SLK (STE20 like kinase)
- SNX10 (sorting nexin 10)
- SUCLA2 (succinate-CoA ligase ADP-forming subunit beta)
- TCFL5 (transcription factor like 5)
- TJP2 (tight junction protein 2)
- TMEM106B (transmembrane protein 106B)
- TMEM50B (transmembrane protein 50B)
- TNKS2 (tankyrase 2)
- TOMM34 (translocase of outer mitochondrial membrane 34)
- TOPBP1 (DNA topoisomerase II binding protein 1)
- TRIM8 (tripartite motif containing 8)
- TRMT11 (tRNA methyltransferase 11)
- TSEN34 (tRNA splicing endonuclease subunit 34)
- TTF2 (transcription termination factor 2)
- UBE3C (ubiquitin protein ligase E3C)
- UPF2 (UPF2 regulator of nonsense mediated mRNA decay)
- WDR3 (WD repeat domain 3)
- WDR82 (WD repeat domain 82)
- XKR8 (XK related 8)
- YTHDF2 (YTH N6-methyladenosine RNA binding protein F2)
- ZBTB24 (zinc finger and BTB domain containing 24)
- ZCCHC10 (zinc finger CCHC-type containing 10)
- ZNF273 (zinc finger protein 273)

Gene list: clomipramine-1566
